CPC003 PC3 24H-ly 364947-10.0
Homo sapiens, Enrichr library LINCS L1000 Chem Pert

Set type: genes differentially expressed after treatment with a drug or compound
Resource: https://clue.io/

Up-regulated or higher (15):
ADSL, ASRGL1, CASP1, CDK16, CMPK1, CPNE3, GRID2, KCTD14, LHFPL6, MGRN1, OR1D2, PIN1P1, PLXND1, RMC1, SRCAP

Down-regulated or lower (26):
TAF6, CARMIL1, HBB, H2BC8, ENSA, PCBD1, ARHGAP32, NPAS2, BBS4, MIA2, EIF5A, IGFALS, IGF2R, RELB, CLU, CEP68, RRN3, SNX6, PUF60, PDE4DIP, DKFZP434A062, ARHGAP33, BLCAP, COL16A1, HAX1,
CD63
